# cobalt chloride-454

Organism: Homo sapiens
Source: Harmonizome dataset CMAP Signatures of Differentially Expressed Genes for Small Molecules
Set type: small molecule perturbation
Association: gene-small molecule associations by differential expression of gene following small molecule perturbation
Measurement: gene expression by microarray

Increased expression (98):
- AFF1 (ALF transcription elongation factor 1)
- ALCAM (activated leukocyte cell adhesion molecule)
- ASCL1 (achaete-scute family bHLH transcription factor 1)
- ATN1 (atrophin 1)
- ATP6V0A1 (ATPase H+ transporting V0 subunit a1)
- ATP6V1G2 (ATPase H+ transporting V1 subunit G2)
- AXIN1 (axin 1)
- C1orf105 (chromosome 1 open reading frame 105)
- CBX8 (chromobox 8)
- CCDC33 (coiled-coil domain containing 33)
- CCN3 (cellular communication network factor 3)
- CD82 (CD82 molecule)
- CFAP70 (cilia and flagella associated protein 70)
- CHI3L2 (chitinase 3 like 2)
- CHRNB2 (cholinergic receptor nicotinic beta 2 subunit)
- CHST12 (carbohydrate sulfotransferase 12)
- CNTFR (ciliary neurotrophic factor receptor)
- COL18A1 (collagen type XVIII alpha 1 chain)
- COL5A3 (collagen type V alpha 3 chain)
- CRLF2 (cytokine receptor like factor 2)
- CRYM (crystallin mu)
- CSH2 (chorionic somatomammotropin hormone 2)
- CSN2 (casein beta)
- CXCR4 (C-X-C motif chemokine receptor 4)
- CYP2C19 (cytochrome P450 family 2 subfamily C member 19)
- CYTH1 (cytohesin 1)
- DAXX (death domain associated protein)
- DNAJC4 (DnaJ heat shock protein family (Hsp40) member C4)
- DOK5 (docking protein 5)
- DTX2 (deltex E3 ubiquitin ligase 2)
- ECE2 (endothelin converting enzyme 2)
- ELAC2 (elaC ribonuclease Z 2)
- ELF2 (E74 like ETS transcription factor 2)
- FKBP10 (FKBP prolyl isomerase 10)
- FSCN3 (fascin actin-bundling protein 3)
- GAS7 (growth arrest specific 7)
- GJB1 (gap junction protein beta 1)
- GOSR2 (golgi SNAP receptor complex member 2)
- GP2 (glycoprotein 2)
- GPR107 (G protein-coupled receptor 107)
- GPR35 (G protein-coupled receptor 35)
- GPRIN2 (G protein regulated inducer of neurite outgrowth 2)
- GUCA1A (guanylate cyclase activator 1A)
- GYPC (glycophorin C (Gerbich blood group))
- HABP2 (hyaluronan binding protein 2)
- HCP5 (HLA complex P5)
- HIRIP3 (HIRA interacting protein 3)
- HK2 (hexokinase 2)
- IFIT2 (interferon induced protein with tetratricopeptide repeats 2)
- IGFBP3 (insulin like growth factor binding protein 3)
- IGKV1D-13 (immunoglobulin kappa variable 1D-13)
- IL15RA (interleukin 15 receptor subunit alpha)
- ILK (integrin linked kinase)
- KRTAP1-1 (keratin associated protein 1-1)
- LDLR (low density lipoprotein receptor)
- LEMD3 (LEM domain containing 3)
- MAFF (MAF bZIP transcription factor F)
- MAP3K14 (mitogen-activated protein kinase kinase kinase 14)
- MBNL2 (muscleblind like splicing regulator 2)
- MST1 (macrophage stimulating 1)
- MXD4 (MAX dimerization protein 4)
- NCKAP1 (NCK associated protein 1)
- NCKAP1L (NCK associated protein 1 like)
- NDRG1 (N-myc downstream regulated 1)
- NES (nestin)
- NR2F1 (nuclear receptor subfamily 2 group F member 1)
- NXPH3 (neurexophilin 3)
- OR10H3 (olfactory receptor family 10 subfamily H member 3)
- OR1F1 (olfactory receptor family 1 subfamily F member 1)
- PAFAH1B1 (platelet activating factor acetylhydrolase 1b regulatory subunit 1)
- PIP5K1A (phosphatidylinositol-4-phosphate 5-kinase type 1 alpha)
- PLA2G6 (phospholipase A2 group VI)
- PLGRKT (plasminogen receptor with a C-terminal lysine)
- PNRC1 (proline rich nuclear receptor coactivator 1)
- POMT1 (protein O-mannosyltransferase 1)
- RAB27A (RAB27A, member RAS oncogene family)
- RABL6 (RAB, member RAS oncogene family like 6)
- RNF220 (ring finger protein 220)
- RPS6KA4 (ribosomal protein S6 kinase A4)
- RPS6KB2 (ribosomal protein S6 kinase B2)
- SETD4 (SET domain containing 4)
- SFTPC (surfactant protein C)
- SGSH (N-sulfoglucosamine sulfohydrolase)
- SH2B2 (SH2B adaptor protein 2)
- SIGMAR1 (sigma receptor chaperone 1)
- SLC6A6 (solute carrier family 6 member 6)
- SLIT2 (slit guidance ligand 2)
- SZRD1 (SUZ RNA binding domain containing 1)
- TCF7 (transcription factor 7)
- TCP11 (t-complex 11)
- TCP11L1 (t-complex 11 like 1)
- TGFA (transforming growth factor alpha)
- THBS4 (thrombospondin 4)
- TMEM59L (transmembrane protein 59 like)
- TP53I11 (tumor protein p53 inducible protein 11)
- WDR48 (WD repeat domain 48)
- ZNF287 (zinc finger protein 287)
- ZNF93 (zinc finger protein 93)

Decreased expression (100):
ADAP2 ARHGAP5 ARMC7 ASCC2 BCL10 C1orf115 CDK5RAP2 CENPS CLPB CNTN1 COPG1 CTAGE9 CYB5R3 DAAM2 DCP1A DCSTAMP DIO3 DNAI1 DSCAM ECM2 ELAVL4 EVPL FAM114A2 FGFBP1 GALT
GCNT1 GMEB1 GPRC5C HEMK2 IFITM3 IGF2BP2 IGFBP6 ITIH2 JMJD4 JOSD1 KIR2DL3 KRT8P12 LACTB2 LAIR2 LEFTY2 LIAS LRRC42 LUZP4 LZTS3 MAGEH1 MAML3 MED23 MGC2889 MRPL12 MYOC
NFE2L2 NUP42 ODAD2 ODF2 OR7E47P PAK1IP1 PCDHB3 PCOTH PIGH PIN1 PLA2G12A PLCD1 PRDM14 PRMT3 PRRG2 PSAT1 RAB33B RASL10A RORC RUFY2 RWDD2A SCD5 SDC3 SGPP1 SH2D4A
SIL1 SLC2A8 SLC66A3 SND1-IT1 SQOR ST6GALNAC2 STEEP1 STIM1 TBXT TET3 TMEM127 TMEM53 TOLLIP TULP2 TUT7 TVP23B VPS4B YJU2 ZBTB39 ZDHHC13 ZNF394 ZNF408 ZNF652 ZNF668 ZNHIT2
